Organism: Homo sapiens
Source: Enrichr library RNAseq Automatic GEO Signatures Human
Set type: genes differentially expressed between conditions of a GEO RNA-seq study

Up-regulated or higher (250):
ACSL1, ADNP, AFF1, AHR, AKAP1, AKAP13, AKAP8L, AMPD2, ANKRD10, ARGLU1, ARHGAP5, ARMC5, ARRDC2, ARRDC3, ATG2B, ATP2B1, ATP6V1B2, BAG2, BCOR, BDNF, BHLHE40, BRD2, C2orf69, CALM1, CAMK2N1,
CAPRIN2, CBX4, CCNL1, CDC42EP3, CDKN1A, CEBPG, CHCHD7, CIRBP, CITED2, CKB, CLDN12, CLK1, CNNM4, COL1A1, COPS7B, CPEB2, CPSF6, CRKL, CRY1, CSNK1E, CSRNP2, CTNND1, CYTH1, DDIT4, DDX3X,
DDX5, DGAT1, DIPK2A, DNMBP, DUSP4, EEIG2, EGLN1, ENC1, EPHB3, ETS2, F2RL1, FAM171B, FAM193A, FBXO30, FGFR1, FHIP1B, FHIP2A, FMNL1, FMNL2, FOXA1, FOXC1, FSCN1, GALNT11, GARS1, GCLC,
GFOD1, GLS, GNAI2, GPCPD1, HAPSTR1, HEXIM1, HIPK3, HIVEP3, HSD11B2, HTR7, IRF2BPL, IRF6, ISG15, JAG1, JUND, KHDRBS3, KLF13, KLHL11, KLHL15, KLHL21, KSR1, LDB1, LENG8, LGR4, LRATD2,
LRRC58, LTA4H, LUC7L3, LUZP1, MAFK, MAML1, MAP4K4, MAPK8, MAPKAPK2, MAPKBP1, MAPRE2, MEX3C, MIDN, MINK1, MKNK2, MN1, MSL2, MTMR4, MVD, NCOA3, NET1, NFYA, NKTR, NOS1AP, NOTCH2NLA,
NR1D1, NR2F2, NR4A2, NR4A3, NRIP1, NUAK1, NXF1, OAT, ODC1, OGA, OGT, OSBPL7, PALM2AKAP2, PAXBP1, PHC1, PHF10, PHLDA1, PIK3C2B, PIK3R1, PITX1, PLK2, PLPP3, PNISR, PODXL, POLR2A,
PPRC1, PRDM2, PRKAA1, PRKAB2, PRMT2IP, PRPF39, PTP4A1, RAB11FIP1, RAB26, RBM12, RBM14, RCOR2, REPS1, RGPD8, RNF44, RP11-449H3.3, RP11-958N24.1, RPL12, RPSAP52, RREB1, RSRP1, RTL5, RYBP, SAMD5, SAT1,
SCAF4, SERTAD2, SF3B1, SFT2D3, SIK1, SIPA1L2, SKI, SLC25A36, SLC25A44, SLC35E4, SLC9A1, SMYD2, SOCS6, SOX13, SOX4, SOX9, SP6, SPIN1, SPRING1, SPRY4, SREBF1, SRRM2, SRSF5, STARD4, STOX2,
SULT4A1, SUPT5H, SUSD6, TBL1XR1, TBX3, TCF7L2, TENT4A, TENT5A, TIAL1, TIMP3, TLE1, TMEM129, TMEM158, TOB1, TOB2, TOPORS, TP53BP2, TP53INP2, TPBG, TPM1, TRIB1, TRIM36, TUBB2A, TUBB3, U2AF2,
UBP1, UNC5A, UNC5B, USP25, USP31, VPS26B, WIPF2, WNK1, WSB1, XPO1, ZBTB1, ZFAND5, ZFAT, ZFP36L1, ZFP36L2, ZHX3, ZIC2, ZMAT3, ZNF124, ZNF217, ZNF503, ZNF516, ZNF706, ZNRF1, ZSWIM6

Down-regulated or lower (250):
HERC2, TTYH2, RFT1, POFUT1, TBC1D9B, PITPNM3, LZTR1, HELZ, WDHD1, NAIP, WASHC2A, PILRB, SLF2, ATF7, CCDC93, TOPBP1, NCOR2, PBRM1, NBPF12, SPDYE3, ADAMTS14, PFKP, OR51B5, CCAR1, PCLO,
HSPA12A, GOLGA3, PALLD, SLC9A8, POLQ, ABHD2, DHDDS, RP11-384K6.6, MYOF, OR51A10P, RAP1GAP2, SLC8B1, CARS2, MYSM1, TAF2, ARHGAP8, RIT1, AGAP4, ARHGEF10, LRP8, DEPDC1, TRRAP, SMG1P1, UBAP1L, TPCN1,
OR51Q1, RP11-231C14.4, NBAS, ASCC3, MYO1C, MYO1E, MUC16, PVR, NBPF20, RPAP1, ASPM, TRIO, DNAH10, FAM135A, SLC12A4, WWC2, ZMIZ1, DNAJC16, DNAH1, ATR, ANXA3, PCSK7, CCDC180, SACK1G, THSD4,
MYL9, SH3PXD2B, OR51I2, OSBPL5, MYBBP1A, FN1, EIF2AK2, NPAS2, CDK5RAP2, RFWD3, RHBDF2, GOLGA1, BAZ1A, SETX, ALS2CL, TTF2, MYO19, DEPDC5, ORC2, GIGYF2, ANKRD36, HERC2P9, NUTM2B, LRP1B, AGAP1,
PUS7L, FANCI, PPL, ASXL2, KNTC1, SMARCAD1, GTF3C1, AGAP6, CIZ1, VPS13B, GYS1, STEAP3, FSTL1, DCP1A, CCDC57, NPIPB5, DGCR2, USP34, SLC27A4, OR51K1P, BRIP1, AGAP9, CEMIP, SYMPK, OR51J1,
ZNF544, LAMA3, EDEM3, YEATS2, INTS3, SLC38A12, PRR14L, NLRC5, UTP20, CICP27, PHKA1, DNAJC11, DCBLD2, MTHFD1L, HSPG2, SHPRH, MON2, CPLANE1, DPP9, SIPA1L3, ZBTB20, MTOR, POLA1, SACS, SLC12A8,
OR51I1, TBC1D16, EGFR, MICAL2, OR51B6, SNX19, TRAPPC12, NCAPG2, NUTM2D, IQCB1, TRAPPC9, PKP4, KATNIP, LLGL2, OR51M1, TASOR, THADA, SETDB1, SPDYE6, AGK, GLYR1, XPO5, ESPL1, DOCK1, LRSAM1,
ANKRD36C, RSKR, OGDH, SLC30A7, SBNO2, ECE1, MORC2, FRAS1, CIT, SOS1, RECQL5, FAN1, VAC14, RPTOR, CAPN2, VCL, BMS1P1, ZNF142, FNBP4, TRIM66, PLAGL1, ACSF3, CCNB1, STRIP2, USP40,
WDR33, SIN3B, MAN2C1, PLEKHH1, MPP3, MTA1, NPIPB3, PATJ, HPS1, ACAD9, SLC6A17, ANGPT2, TNS4, MCM8, INF2, ANO1, RANGAP1, PPM1F, ZBTB37, VPS13D, NHLRC2, ANAPC1, SPEG, EEF2K, BRCA1,
SHANK2, MPV17L, DENND1A, GREB1L, NPIPB4, AGO2, DUS2, HELLS, LARS2, AHI1, MCM10, DDX60L, MELTF, ZC3H13, SLFNL1, FAF2, ORC3, MYO9B, MTAP, FANCA, SLC30A6, POLR1A, AQR, MED13, CLEC16A

Gene set: Catalytic Rate-Limiting Rnapii Processivity GSE120071 1
Study: GSE120071
